Diethanolamine-620 mg/kg in Water-Rat-Kidney-1d
Rattus norvegicus, Enrichr library DrugMatrix

Set type: genes differentially expressed in rat or human cells and tissues after a compound
Resource: https://ntp.niehs.nih.gov/drugmatrix/

Up-regulated or higher (399):
Aadat, Abca2, Abhd14b, Abhd17c, Acaa1b, Acadl, Acadm, Acadvl, Acox1, Acsm2, Acss2, Adi1, Adss2, Agrn, Agxt2, Aifm1, Ak4, Akr1a1, Akr7a3, Aldh3a2, Aldh6a1, Amfr, Anapc5, Ankrd46, Anpep,
Apbb2, Apoe, Arf4, Arl15, Arl8b, Arpc1a, Aspa, Atp1b1, Atp5f1a, Atp5f1d, Atp5mc1, Atp5mc2, Atp5mc3, Atp5mf, Atp5pb, Atp5po, Atp6ap2, Bckdk, Bkgd, Bsg, Btbd2, Btf3, Bzw1, C10h5orf15, C17h6orf62-ps1,
C1qbp, C20h6orf136, Calb1, Calm3, Canx, Ccdc47, Ccdc80, Ccni, Cd63, Cdh1, Cdo1, Cela1, Chpt1, Chrna1, Ciapin1, Cib1, Clcnka, Clic4, Clk2, Clta, Cltc, Cmpk1, Cndp1, Cnpy3, Coa5,
Col4a1, Col4a5, Comt, Copa, Copb2, Coq7, Cotl1, Cox18, Cox5a, Cox7b, Cpeb4, Cpt1a, Crat, Crtap, Crym, Cryz, Cs, Csrp1, Ctbp1, Ctdsp1, Cth, Cubn, Cuta, Cyb5a, Cycs,
Dcph1, Ddx27, Defb1, Degs1, Dek, Dennd5a, Dhtkd1, Dio1, Dpp4, Dstn, Dusp3, Dusp7, Echdc2, Eef1b2, Efr3a, Eif4g2, Emc3, Entpd4, Epcam, Ephx1, Eps8l2, Ermp1, Esd, Ethe1, Etnk1,
Ezr, Fam20c, Fbp1, Fbxw11, Fh, Fmo1, Fth1, Furin, Fxyd2, G0s2, G6pc1, G6pd, Gabarap, Galnt11, Gatm, Gclc, Gdi2, Glmp, Glul, Gnb1, Gosr1, Gpx3, Gsr, Gsta3, Gstp1,
Gstt3, Guk1, Hcfc1r1, Hdac6, Hexa, Hfe, Higd2a, Hipk1, Hk1, Hmgn1, Hsbp1, Hsd11b2, Hsf1, Iah1, Idh3g, Igsf11, Immt, Inmt, Inpp5f, Ip6k1, Ivns1abp, Kansl3, Kat2b, Kcna2, Kctd6,
Kdelr1, Kgd4, Khk, Kiaa1191, Kmt2b, Lamp1, Lamtor1, Lamtor4, Larp4b, Ldha, Ldhb, LOC100125365, LOC120102456, LOC690109, Lrp2, Lrpap1, Ltbp4, Lypla1, Macir, Maf1, Mag, Mal2, Mapk8ip1, Marchf6, Mbd3,
Mbtps1, Mdh1, Mdh2, Me1, Mgp, Micos10, Mif, Minpp1, Mllt6, Mpc1, Mrfap1, Mrpl17, Mrps35, Msh2, Msrb1, Mtch2, Mtmr6, Myh9, Nap1l4, Ncln, Ndfip1, Ndrg1, Ndst1, Ndufa3, Ndufa5,
Ndufaf8, Ndufb11, Ndufb5, Ndufb8, Ndufs2, Ndufs7, Nedd4, Nherf1, Ninj1, Nipsnap1, Nisch, Nit1, Nlrp6, Nme1, Nme2, Nnt, Npm1, Nr0b2, Nr1h2, Nudt4, Odc1, Ogt, Oxa1l, P4hb, Pabir1,
Pah, Parp2, Pbld1, Pcbp1, Pck1, Pdcd7, Perp, Pgam1, Pgk1, Pip4k2c, Plbd2, Plekhb2, Plpp2, Pls3, Pnpla2, Pole4, Ppfia4, Ppfibp1, Ppif, Ppp1cc, Ppp1r1b, Ppp2ca, Ppp2r1b, Prdx1, Prss8,
Psat1, Psma1, Psmd3, Ptcd3, Tep1, Ptgr2, Pttg1ip, Pycr2, Pyroxd2, Rab11a, Rab11b, Rab5if, Rack1, Rad23b, Rbm39, Rbpms2, Rere, RGD1561181, Rhoa, Rhot1, Rida, Rmnd5a, Rnf10, Rnf19a, Rnf5,
Rpl23, Rpl29, Rpl6, Rps11, Rps15, Rps3a, Rraga, Rrp1, Rtl8a, Samd4b, Samm50, Scoc, Sdcbp, Sdhb, Sdhd, Sec31a, Selenof, Selenop, Serp1, Sert1, Sf3b2, Sgta, Slc12a7, Slc19a1, Slc22a1,
Slc22a2, Slc22a5, Slc25a10, Slc25a3, Slc25a33, Slc27a2, Slc37a4, Slc39a8, Slc3a1, Slc45a3, Slc48a1, Slc6a18, Slc6a8, Smad5, Smpd1, Snw1, Snx3, Spp2, Spred2, Sptbn1, Srsf11, Srsf5, Stard7, Stmn1, Sult1c2a,
Sumo3, Sypl1, Taf11l1, Taldo1, Tardbp, Tatdn2, Tbc1d14, Tceal9, Tdp1, Tff3, Tgm2, Thada, Tln1, Tmbim6, Tmed2, Tmem134, Tmem205, Tmem50b, Tmem51, Tns1, Tomm22, Tpcn1, Tpt1, Tram1, Trappc1,
Trim28, Tsc22d1, Tuba1b, Tubb4b, Tubb5, Ube2l3, Ubqln1, Ubqln4, Umod, Unc5a, Upb1, Uqcrc2, Uqcrh, Uso1, Usp5, Vdac2, Vps29, Wbp2, Wdr83os, Xxylt1, Ypel3, Ywhag, Ywhah, Zc3h7b

Down-regulated or lower (201):
Gnmt, Mrpl43, Use1, Ccng1, Tpm2, Dao, Creg1, Trappc6a, Med1, Mmp2, Nfib, Zfand6, Tmem176a, Fahd2a, Sox18, Ewsr1, Dus1l, Dnajc15, Mrpl18, Slc4a4, Dync1li2, Cdkn1c, Pxmp4, Plpp3, Add3,
Nedd8, Bend5, Erp29, Pgcka1, Retsat, Ivd, Lzts2, Pdlim5, Grpel1, RGD1563521, Laptm4b, Tsc22d4, Ints13, Ctsl, Slc22a12, Kdm5b, S100a13, Msl2, Flna, Lamp2, Rab5a, Tnc, Mgmt, Psmc2, Glod5,
Vps51, Nsmce2, Tmem50a, Txn1, Spp1, Tagln2, Zfp36l1, Wbp1l, Bckdhb, Galnt2, LOC494529, Uty, Sertad2, Acta2, Fam120a, Sars1, Ddx24, Pdia3, Nlgn2, Pacc1, Nptxr, Cdc42, H1f0, Scnm1, Cdc50a,
Igfbp5, Ren, Dapk1, Fyttd1, Cd74, Dis3l, Pnp, Secisbp2l, Hddc2, Acy1, Pdpk1, Ikzf5, Qki, Prlr, Cdk19, Gsta2, Cideb, Slc25a30, Ncbp1, Cul3, Scn4a, Clic2, Capn15, Ddx6, Stat3,
Sostdc1, Slc7a12, Pecr, Hspa8, Bri3, Hrg, Ccnt2, Rps6, Tagln, Cmbl, Park7, Mrps7, Cpne3, Abhd14a, Xylb, Cxcl12, Cisd1, Mtarc2, Cpd, Rcor1, Dcn, Gpr21, Emc10, Alcam, Akr1b1,
Txnip, Hspa5, Lage3, Hip1, Cltrn, Mogs, C5h1orf210, Ybx1, Tyrobp, Marcks, Trappc5, Klf9, Hao2, Pfdn5, Ppp4r3a, Palm2akap2, Rbis, Acaa2, Ube2b, Hmga2, Banf1, Ca2, Zbtb7a, Anxa1, Rhoc,
Dnpep, Ankrd13c, Mxd4, Tmed7, Ddc, Sod2, Purb, Pitpnb, Psma4, Thap3, Irf2bpl, S100a4, Rpp14, Pmpca, Popdc2, Adamts1, Osgin1, Alas2, Stt3b, Adora3, Nrep, Bola1, Psmb3, Cops4, Haao,
Gda, Csad, Gc, Gpx8, Rpl12, Macrod1, LOC103690178, Dst, RGD1564906, Lman1, Mrpl28, Cxxc5, Itm2c, Gclm, Acp2, Urod, Rpsa, Egf, Atp2b1, Nfe2l2, Tacr1, Rfc1, Paics, Espn, Inhbe,
Ldhal1
